Organism: Homo sapiens
Source: Enrichr library LINCS L1000 Chem Pert
Set type: genes differentially expressed after treatment with a drug or compound
Resource: https://clue.io/

Up-regulated or higher (16):
AP3S1, CSTA, ENPP2, FGFR2, FKBP1B, GSTA1, ISG15, KCNMA1, MMP9, NTS, PDGFRL, PRKCI, SST, TUSC3, VNN1, XIST

Down-regulated or lower (18):
- ABHD4 (abhydrolase domain containing 4, N-acyl phospholipase B)
- ASF1A (anti-silencing function 1A histone chaperone)
- AURKA (aurora kinase A)
- BASP1 (brain abundant membrane attached signal protein 1)
- BTG2 (BTG anti-proliferation factor 2)
- CCN1 (cellular communication network factor 1)
- CCNE2 (cyclin E2)
- CDKN1B (cyclin dependent kinase inhibitor 1B)
- DNAJB1 (DnaJ heat shock protein family (Hsp40) member B1)
- GATA2 (GATA binding protein 2)
- HBEGF (heparin binding EGF like growth factor)
- KRT7 (keratin 7)
- MAT2A (methionine adenosyltransferase 2A)
- PIK3R1 (phosphoinositide-3-kinase regulatory subunit 1)
- TBP (TATA-box binding protein)
- TFPI (tissue factor pathway inhibitor)
- WEE1 (WEE1 G2 checkpoint kinase)
- ZFP36 (ZFP36 zinc finger CCCH-type)

Set: LJP006 BT20 3H-AT-7519-0.12
